Organism: Rattus norvegicus
Source: Enrichr library Gene Perturbations from GEO
Set type: genes differentially expressed after knockdown, knockout, mutation or overexpression of the named gene
Resource: http://www.ncbi.nlm.nih.gov/geo/

Up-regulated or higher (347):
A1I3, Acaa2, Actb, Actg2, Actr3, Adipor1, Ahsg, Akr1b15, Akr1c12, Akr1c14, Akr1c19, Akr1d1, Alb, Aldoa, Aldob, Amdhd1, Ampd3, Anpep, Anxa2, Aox1, Arf4, Arpc1a, Arpc4, Arpc5, Atp1b3,
Atp5f1a, Atp5me, Atp5pf, B2m, C1qbp, C1qc, C1r, C1s, C2, C4bpa, C4bpb, C9, Cacybp, Cald1, Cap1, Capns1, Capza2, Capzb, Cat, Ccdc47, Ccdc80, Ccn2, Cct2, Cct7, Cd48,
Cd81, Cers2, Cks2, Clic2, Clptm1l, Cmpk1, Cnbp, Col1a1, Col1a2, Col3a1, Col5a1, Col5a2, Col6a1, Comt, Copg1, Cox17, Cox5a, Cox7a2l, Cox7b, Cp, Cpb2, Cr1l, Crp, Cryab, Ctsb,
Ctsc, Ctsl, Cul4a, Cxcl1, Cxcl12, Cyp2c13, Cyp2c22, Dad1, Dars1, Dcn, Ddx5, Dnaja1, Dpt, Dynll1, Eef1a1, Eef1b2, Eef2, Eif1a, Eif3a, Eif4a1, Eif4a2, Eif5a, Enpp2, Esd, F2,
Fcer1g, Fcgr3a, Fgg, Fhl3, Fkbp1a, Fn1, Fstl1, G0s2, Gbe1, Gc, Gclc, Gclm, Glud1, Gm2a, Gng10, Gpi, Gpx3, Gsr, Gstm2, Gstp1, H2az1, Hamp, HBA1, Hbb-b1,
Hdc, Hikeshi, Hmox1, Hnrnpa2b1, Hnrnpf, Hnrnpm, Hp, Hpx, Hsd17b2, Hsd17b4, Hspb1, Hspd1, Hspe1, Idh1, Ifi27l2a, Igf2r, Igfbp3, Igfbp7, Igsf7, Immt, Itgb1, Itih1, Itih4, Itm2b, Jak1,
Khdrbs1, Kng1, Krcc1, Lcp1, Ldha, Lgals1, Lgals3, Lgmn, Lman1, Mup4l4, Mup4l1, Lox, Lsm5, Lta4h, Lum, Lypla1, M6pr, Map2k1, Mcl1, Mgp, Mgst2, Mmp12, Mmp14, Mthfd1, Mttp,
Mug2, Mup4, Mup5, Myadm, Ndufa5, Ndufab1, Ndufb2, Ndufb3, Ndufb8, Ndufs1, Nedd8, Nipsnap3b, Nme2, Nnt, Npm1, Nqo1, Ca2, Osgin1, Otc, Pabpc1, Pabpn1, Pcna, Pcyox1, Pdcd6, Pdgfa,
Pdia4, Pdia6, Pdzd9, Pecr, Pf4, Pfn1, Pgk1, Pgm1, Phb2, Pigr, Plg, Plin2, Plod2, Plscr1, Pmpcb, Pon1, Postn, Ppp1cb, Prap1, Prdx3, Prdx5, Prdx6, Prelid1, Psenen, Psma2,
Ptgr1, Pygl, Pzp2, Rabggtb, Rack1, Ran, Rarres2, Rbm39, Rbm42, Rbms1, Rcn1, Reln, Rhoa, Rida, Rnase4, Rpl10, Rpl13, Rpl13a, Rpl17, Rpl19, Rpl23, Rpl26, Rpl27, Rpl35, Rpl36al1,
Rpl37, Rpl4, Rpl6, Rplp1, Rpn1, Rps12, Rps17, Rps2, Rps20, Rps21, Rps23, Rps25, Rps26, Rps27a, Rps29, Rps6, Rps8, Rps9, RT1-A1, RT1-A2, RT1-Da, RT1-Db1, Rtn4, S100a11, S100a6,
Saa4, Scd, Sdcbp, Sdha, Sec11a, Sec61b, Selenof, Selenok, Selenow, Serbp1, Serinc3, Serp1, Serpina3n, Sirpa, Slc25a5, Slc2a2, Slc35b1, Slc3a2, Smpd1, Smpdl3a, Snd1, Snrpd2l, Sod1, Sparc, Sparcl1,
Spp1, Sqstm1, Srpra, Ssbp1, Ssr3, St13, St6gal1, Suclg1, Sumo2, Tagln2, Taldo1, Tardbp, Tecr, Tf, Thrsp, Timp1, Tm4sf4, Tmbim6, Tmed10, Tnfsf13, Tpm4, Tpt1, Tra2a, Tra2b, Tram1,
Tuba1a, Tubb6, Txn1, Txndc17, Txnl1, Txnrd1, Ubd, Ugdh, Ugt1a7c, Ugt2b, Ugt2b15, UGT2B17, Ugt2b37, Ugt2b7, Vim, Vmp1, Wdr83os, Wfdc21, Ybx3, Ywhab, Ywhae, Ywhaz, Zfp598

Down-regulated or lower (251):
Abhd14b Acaa1a Acadl Actr10 Actr2 Adtrp Afp Agr2 Agt Ahcy Akr1a1 Akr1b1 Aldh1a1 Ap1m1 Ap2s1 Apoa2 Apoc1 Apoe Apoh Apom Aqp8 Arg1 Ass1 Atox1 Atp1a1
Atp1b1 Atp5f1b Atp5f1c Atp5mc1 Atp5mg Atp5po Atp6v0c Atp6v1g1 Bhmt Bnip3 Btg1 Btg2 Calr Ccni Cct4 Cd164 Cd24 Cdc42 Cdh17 Ces1c Cfb Cfi Cfl1 Chmp2a Cldn3
Cnih1 Cops6 Coq10b Cox4i1 Cox5b Cox6a1 Cpt2 Cyb5a Cyba Cycs Cyp2b15 Cyp2c12 Cyp2d2 Cyp2e1 Cyp8b1 Dbi Dcaf13 Decr1 Defb1 Dhcr24 Dlk1 Dnase1l3 Dpp7 Dusp1 Dusp6
Ebp Ech1 Eci1 Eif3h Entpd5 Epcam Ephx1 F11r F5 Fbp1 Fgb Fst Fth1 Ftl1 Fuca1 G6pc1 Galk1 Gchfr Gdi2 Ghitm Gjb2 Got1 Gpc3 Gpt Gpx2
Gpx4 Gsta5 Gstk1 Gstm1 Hcfc1r1 Hdlbp Hjv Hmgcs1 Hmgcs2 Hpd Hsd17b11 Hspa5 Hspa9 Iah1 Ifi27 Igf2 Igfbp1 Igfbp2 Il1b Il1r2 Irf6 Iscu Itih3 Klf5 Klf9
Kng1 Krt19 Krt20 Krt8 Lamp1 Lamtor2 Lcat Lcn2 Lgals2 Lgals4 Rn18s Lsm12 Ly6e Lypd8 Map1lc3b Map2k2 Mfge8 Mgst1 Mif Morf4l2 Mrps18a Mrto4 Ms4a8 Mt1a Mtdh
Mtmr7 Myo6 Ncald Ndufa10l1 Ndufa6 Ndufb9 Ndufv2 Nfil3 Ninj1 Nme1 Nnmt Nr2f6 Nudt4 Oaz1 Onecut1 Orm1 Ostc P4hb Pah Park7 Pck1 Phyh Pigx Pla2g12a Ppia
Ppp2ca Prdx1 Prdx2 Prkar1a Psma6 Psmb1 Psmb2 Psmb5 Psmc1 Psmd12 Psme1 Rab30 Reg3b Reg3g Rnf125 Rpl10a Rpl14 Rpl18 Rpl21 Rpl22 Rpl23a Rpl24 Rpl29 Rpl3 Rpl32
Rpl41 Rpl7a Rpl8 Rpl9 Rplp0 Rps10 Rps14 Rps18 Rps27 Rps3a Rpsa RT1-DMb S100a8 S100g Scand1 Sds Sephs2 Serpina1 Serpina6 Serpinb1a Serpinc1 Slc25a15 Slc25a25 Slc25a4 Slc38a2
Slc38a4 Slc39a4 Ssr2 Sult1a1 Sv2b Tat Tent5a Tex264 Tmem50a Tpi1 Ttr Tuba1b Tubb2a Tubb4b Txnip Uba52 Ubb Ucp2 Ufc1 Ugt2b1 Uqcrb Uqcrfs1 Uqcrh Vdac2 Vtn
Yeats4

Gene list: EGFR druginhibition rat GSE27638 sample 1909
Study: GSE27638
